Organism: Homo sapiens
Source: Enrichr library LINCS L1000 Chem Pert
Set type: genes differentially expressed after treatment with a drug or compound
Resource: https://clue.io/

Up-regulated or higher (47):
ALCAM, APOD, APOE, ARF3, ARL3, CASK, CCND2, CD9, CIAO3, CILP, COL11A1, COL5A2, CYP2B7P, EDNRA, EPHB2, ERAP1, FBN2, FKBP1B, GAGE3, HLA-DQA1, IGF1, IGFBP2, ITPR1, JAM3, KCNMA1,
LRRC17, MAGEA3, MAGEA6, MAN1A1, MAPK1, MME, MXRA7, PAPSS2, PRAME, PRKX, RARRES2, RGCC, RUBCNL, SCGB2A1, SCUBE2, SERPINF1, SPARCL1, SPON1, TNFSF4, TNNT1, TRIM22, XIST

Down-regulated or lower (49):
- MAT2A (methionine adenosyltransferase 2A)
- BHLHE41 (basic helix-loop-helix family member e41)
- WEE1 (WEE1 G2 checkpoint kinase)
- CDKN1B (cyclin dependent kinase inhibitor 1B)
- GSPT2 (G1 to S phase transition 2)
- TFAP2A (transcription factor AP-2 alpha)
- TOB1 (transducer of ERBB2, 1)
- IER3 (immediate early response 3)
- KDM5D (lysine demethylase 5D)
- CSRP1 (cysteine and glycine rich protein 1)
- TIPARP (TCDD inducible poly(ADP-ribose) polymerase)
- MAFF (MAF bZIP transcription factor F)
- PROM1 (prominin 1)
- NRIP1 (nuclear receptor interacting protein 1)
- BAMBI (BMP and activin membrane bound inhibitor)
- APOLD1 (apolipoprotein L domain containing 1)
- RBM34 (RNA binding motif protein 34)
- HES1 (hes family bHLH transcription factor 1)
- SOX9 (SRY-box transcription factor 9)
- CITED2 (Cbp/p300 interacting transactivator with ED-rich tail 2)
- FZD7 (frizzled class receptor 7)
- SLC30A1 (solute carrier family 30 member 1)
- JUNB (JunB proto-oncogene, AP-1 transcription factor subunit)
- CCNE2 (cyclin E2)
- MYC (MYC proto-oncogene, bHLH transcription factor)
- CDH3 (cadherin 3)
- EFNB2 (ephrin B2)
- MRPS2 (mitochondrial ribosomal protein S2)
- SUV39H1 (SUV39H1 histone lysine methyltransferase)
- MCL1 (MCL1 apoptosis regulator, BCL2 family member)
- ADM (adrenomedullin)
- TXLNA (taxilin alpha)
- DDIT4 (DNA damage inducible transcript 4)
- TFF1 (trefoil factor 1)
- DNAJB1 (DnaJ heat shock protein family (Hsp40) member B1)
- FOSL1 (FOS like 1, AP-1 transcription factor subunit)
- INAVA (innate immunity activator)
- LTF (lactotransferrin)
- ZFP36 (ZFP36 zinc finger CCCH-type)
- CXCL8 (C-X-C motif chemokine ligand 8)
- RPS4Y1 (ribosomal protein S4 Y-linked 1)
- KDM3A (lysine demethylase 3A)
- PDGFA (platelet derived growth factor subunit A)
- KLF4 (KLF transcription factor 4)
- NRN1 (neuritin 1)
- PPFIBP2 (PPFIB scaffold protein 2)
- DUSP4 (dual specificity phosphatase 4)
- ID1 (inhibitor of DNA binding 1)
- IER5 (immediate early response 5)

Gene set: LJP006 BT20 3H-AT-7519-10
